Modules of co-essential genes from genome-wide CRISPR screens of cancer cell lines (Wainberg and others, 2021)
Organism: Homo sapiens

Module 560 (enriched for regulation of RNA metabolic process): CCAR1, HNRNPAB, HNRNPD, HNRNPUL1, MATR3, PRRC2A, RBM5
Module 561 (enriched for vesicle docking): CCDC108, CLVS1, CPSF1, ENTPD3, STX6, TEX264
Module 562 (enriched for female pregnancy): ADIPOR2, BCL2, BEND4, CCDC110, IRF8, KIAA1551, LY9, SLC36A1
Module 563: AKNA, CCDC13, OCA2, POU1F1, PRKACG, SEMA4D, STAB1
Module 564 (enriched for cholesterol efflux): ABCG4, ADAMTS15, ADAMTS8, APOA1, C11orf45, CCDC15, CCDC153, CRTAM, DSCAML1, ESAM, FAM118B, FEZ1, FLI1, HEPACAM, IGSF9B, KCNJ1, MPZL3, NLRX1, OR10G8, OR10G9, OR10S1, OR6X1, OR8D2, PANX3, SCN3B, SNX19, THYN1, TMEM136
Module 565: ATXN7L3B, CCDC167, CHST2, CRYGS, GRIA2, LIPH, SLC51A, VILL
Module 566: CCDC171, GALK2, LPAR3, SLC44A5, TEDDM1, TIMM21, WNT2B
Module 567: ACP5, ADAMTS10, ANKLE1, B3GNT3, BEST2, C19orf38, C19orf44, C19orf80, CALR, CALR3, CIB3, CLEC17A, CNN1, COLGALT1, CYP4F12, DAND5, DNAJB1, DNASE2, ELAVL3, EPS15L1, FBXW9, HOOK2, IL12RB1, IL27RA, INSL3, KLF1, LPPR2, LYL1, MAN2B1, MAST1, NWD1, NXNL1, OR1I1, OR7A5, OR7C1, OR7C2, PDE4C, PGLYRP2, PLVAP, PRDX2, QTRT1, RAB3D, RAD23A, RFX1, RGL3, RTBDN, SLC25A42, SLC35E1, SLC5A5, SMIM7, SSBP4, STX10, SYCE2, TMEM38A, TNPO2, TSPAN16, UNC13A, USHBP1, ZNF333, ZNF441, ZNF486, ZNF490, ZNF564, ZNF625, ZNF69, ZNF700
Module 568 (enriched for exonucleolytic nuclear-transcribed mRNA catabolic process involved in deadenylation-dependent decay): ARPC4, ATRIP, CCDC174, CHCHD4, EXOSC7, LSM3, RPL14, RPL32, SEC13, SGOL1, TADA3, TRNT1, TSEN2
Module 569 (enriched for nucleobase-containing small molecule interconversion): AK7, C10orf88, CCDC177, KCTD8, SIRPG
Module 570: ABCA9, AZIN1, CCDC40, IMPA1, MAP2K6, R3HDM4, RRM2B, SDC2, TSN
Module 571 (enriched for type I interferon signaling pathway): ADAR, BUB1B, FAM186A, IFNAR1, IFNAR2, IL10RB, IRF1, IRF9, ISG15, JAK1, LPPR1, MAD2L1, STAT1, STAT2, TYK2, USP18, XRN1
Module 572 (enriched for cholesterol metabolic process): CCDC115, CCDC47, CYB5B, EMC1, EMC2, EMC3, EMC4, EMC6, EMC7, EMC8, MBTPS1, NCLN, PDCL, RIC8A, SCAP, TMEM147
Module 573: ASPA, C19orf47, CCDC50, FADS3, OR2M4, UBXN7
Module 574 (enriched for proximal/distal pattern formation): ANKAR, B3GALT1, CALCRL, CCDC150, DAPL1, DLX2, FAM171B, HOXD10, HOXD8, KLHL23, PDE11A, PDK1, PPP1R1C, RAPGEF4, SCN1A, SCN3A, SCRN3, TANK, UBE2E3
Module 575 (enriched for protein phosphatase regulator activity): CCDC6, CYB5R4, FBXO42, LCMT1, PPME1, PPP2CA, PPP2CB, PPP2R1A, PPP2R2A, PPP2R4, PPP4R2, PPP6C, PPP6R3, TIPRL
Module 576: CCDC60, CCER1, CD9, GM2A, PI4KA, PRDM15, TNFRSF11B
Module 577: CCDC86, CLP1, DDB1, INTS5, SART1, SSRP1, TMEM258, TMX2
Module 578 (enriched for membrane depolarization): ABCB9, ACACB, ACADS, BCL7A, BRI3BP, C12orf43, C12orf65, CAMKK2, CCDC62, CCDC92, CDK2AP1, CLIP1, DIABLO, DNAH10, FAM101A, FAM109A, HCAR2, HCAR3, HIP1R, HPD, IL31, MPHOSPH9, MSI1, NOS1, OASL, OGFOD2, ORAI1, P2RX4, P2RX7, PITPNM2, PSMD9, RITA1, RNF34, SIRT4, TMEM120B, TMEM233, VPS37B, WDR66, ZNF664
Module 579 (enriched for positive regulation of cytosolic calcium ion concentration): CCKBR, CSNK2A3, DENND5A, KCNC1, NRIP3, OR51G2, RIC3, TMEM9B
Module 580 (enriched for CCR chemokine receptor binding): CCL11, IL9, MAST3, PDE6A, TSNAXIP1, ZNF343
Module 581 (enriched for regulation of Wnt signaling pathway): CBFA2T3, CBFB, CSF2RB, ETV6, GFI1B, GSE1, HDAC7, JAK2, LDB1, LMO2, MYB, RUNX1, SOS1, SPI1, ZFPM1
Module 582 (enriched for CCR chemokine receptor binding): ATG4B, CCL2, CCL8, DCUN1D2, ESPNL, GBP2, KIF1A, USP40
Module 583 (enriched for cytosolic large ribosomal subunit): EFTUD1, IMP3, PSMA4, RPL4, RPLP1, RPS17, RSL24D1, TICRR, TIPIN
Module 584 (enriched for cyclin-dependent protein kinase holoenzyme complex): CCND1, CCNE1, CCNF, CDK2, CDK4, CDK6, CDKN2A, CKS1B, E2F3, FZR1, LIN37, RBL1, RBL2, SKP2, UBE2Q1, ZZZ3
Module 585 (enriched for bone morphogenesis): ATN1, CCNI2, GGT6, IFITM5, OR2AK2
Module 586 (enriched for U2-type catalytic step 2 spliceosome): CCNL1, CDC5L, CDK11A, CTNNBL1, PPP1R8, PRPF19, SNIP1, WBP11
Module 587 (enriched for replication fork processing): C19orf40, CHTF18, CHTF8, DSCC1, ETAA1, FANCM, FEN1, KIAA1524, MCM10, MMS19, MMS22L, NBN, POLE2, POLE3, POLE4, RFC3, RTEL1, TRAIP, USP37, WDHD1
Module 588 (enriched for microtubule-based process): CCT4, CCT8, DCTN5, DDX23, MSTO1, PDCD5, PDCL3, PFDN1, PFDN4, PFDN5, SPAG5, TBCA, TCP1, TUBA1B, TUBA1C, TUBB, TXNDC9
Module 589 (enriched for nucleotide-excision repair, DNA gap filling): ANLN, BET1, CCT6A, DDX56, EIF3B, FIGNL1, GARS, GCK, HUS1, INTS1, LSM5, MIOS, MRPL32, MRPS17, MRPS24, NUDCD3, POLD2, PSMA2, RPA3, SEC61G, TRA2B, TWISTNB, YAE1D1, YKT6
Module 590 (enriched for antigen processing and presentation of exogenous peptide antigen via MHC class II): ACTR10, CCT7, DCTN4, GINS4, HAUS2, PSMA4, RGPD1, TRMT5, UBA3, VEZT
Module 591 (enriched for integral component of mitochondrial inner membrane): ANXA3, CD14, PIK3R2, STXBP5L, TIMM17A
Module 592: ACACB, ALDH1L2, ALX1, C12orf74, CD164, DEPDC4, DRAM1, FAM109A, FBXW8, NUAK1, OAS1, OAS2, PMCH, RPH3A, SPIC, SYCP3, TMEM233, UBE3B, USP30
Module 593: C1orf105, CD244, CHD2, DNAH6, EDEM3, ERVFRD-1, FYTTD1, HIRIP3, LAMC2, MAP1LC3C, MCF2L2, OR10Z1, PEBP4, SLC22A6, SLC36A1, SPINK6, SPRR4, SWT1
Module 594: CD28, CETN3, EVI2B, GNPDA1, GPR113, RAB17, RHOBTB3
Module 595: C2orf76, CD2AP, DYNC2LI1, LRRC70, OCLM, PARP15, SAR1B, SEMG2, TAS2R50, TATDN1, TEX30, UGT3A1
Module 596 (enriched for hydrogen peroxide catabolic process): ACE, ACSF2, ADAM11, ANKFN1, BCAS3, BZRAP1, C17orf58, C17orf67, C17orf82, CD300C, COIL, CUEDC1, DBF4B, EFCAB3, EPX, GDPD1, HOXB9, HSF5, LIMD2, LPO, LRRC46, MKS1, MPO, MRC2, MTMR4, MYCBPAP, NME1, NME2, NXPH3, OR4D1, OR4D2, OSBPL7, PCTP, PLEKHM1, PNPO, PPM1E, PRR11, RNFT1, RPS6KB1, RSAD1, SAMD14, SCPEP1, SCRN2, SEPT4, SGCA, SP6, SPAG9, STH, TBKBP1, TBX21, TEX2, XYLT2, YPEL2
Module 597: CD320, IP6K1, JKAMP, KIDINS220, PTGES3, SLC20A1, TMEM203, TMEM60, XPR1
Module 598: CD3D, CPA1, CPED1, FAM71F2, GON4L, GTF2A1, PRRT4, PTGR2, SMKR1
Module 599 (enriched for cholesterol efflux): ABCG4, ADAMTS8, ANKK1, APOA1, BACE1, C11orf87, C11orf88, CCDC153, CD3E, CD3G, CLDN25, CRYAB, DLAT, DSCAML1, EXPH5, FXYD6, HTR3A, MPZL3, NXPE1, NXPE4, OAF, PHLDB1, RNF214, SCN4B, THY1, TMPRSS5, UBASH3B
